Set: GAL3ST1
Species: Homo sapiens
Database: Harmonizome dataset CM4AI KOLF21J CRISPRi Gene Perturbation Atlas
Description: galactose-3-O-sulfotransferase 1. Sulfonation, an important step in the metabolism of many drugs, xenobiotics, hormones, and neurotransmitters, is catalyzed by sulfotransferases. The product of this gene is galactosylceramide sulfotransferase which catalyzes the conversion between 3'-phosphoadenylylsulfate + a galactosylceramide to adenosine 3',5'-bisphosphate + galactosylceramide sulfate. Activity of this sulfotransferase is enhanced in renal cell carcinoma. [provided by RefSeq, Jul 2008] (NCBI Entrez Gene Database, 9514)
Set type: gene perturbation
Association: gene-gene perturbation associations by differential expression of gene A following perturbation of gene B
Measurement: gene expression by RNA-seq

Increased expression (302):
ATP13A4, FBXO32, TNFSF13, RBM20, LXN, SIRPB2, RERGL, TYRP1, AKT2, ABHD16B, NOL3, CCDC141, OLIG2, CEP295NL, MSC, LRG1, FNDC7, SCNN1G, ASPG, EGFLAM, PCDHB9, MYO7A, HTR7, CDH9, SCGN,
ROBO4, IZUMO3, RAI2, GNL3, PPIL1, SMAP1, BTC, MUC6, NDST4, PON1, CCL3L3, CCT2, HMX1, COL15A1, CRYGB, MMP20, ATOH7, CORO6, MPL, GALR2, CPLX1, LOC105378220, ITIH4, PRR22, HIC1,
PRDM1, HES2, LONRF3, CLEC5A, FAM229A, MYOM2, MYOM3, GFI1, SLC5A11, ADGB, POSTN, TRPV6, TPSD1, ABCG4, F7, PCDH8, NALCN, MOGAT3, TTPA, C12orf42, PDE6A, LOC107986837, YPEL4, ROPN1B, ST6GALNAC1,
ADGRG3, SPCS2, TMEM196, NTHL1, RAB36, FCMR, MYL10, ARL14EPL, TBC1D8, RNF183, FAM107A, LTF, ERVW-1, HDHD5, DRC5, EPCIP, THSD8, STRIT1, IRF2-DT, CATSPERZ, SPATA46, JAML, CLBA1, ETFBKMT, DEPP1,
TMEM275, ASDURF, H1-6, SQOR, PCDHGC4, PCDHGC3, OR2A25, FPR1, RAET1G, USH1G, SYCP2, NRN1, SORT1, SIX2, PLEKHG7, CFL2, IL4I1, SLC6A18, ENPP6, ARV1, JOSD2, CPED1, LIPJ, SAMD11, C7,
CDSN, TMEM179, PIWIL1, C6orf118, C1QTNF7, TLR8, ING5, ZIC4, CLIP4, TNFRSF19, MAGEB1, VIT, TUBA3D, ALB, ADIRF, GP1BA, CRYBA1, NLRP14, PCDHGB1, NPPA, FGR, GAL3ST2, ITGBL1, SLA2, CH25H,
MRLN, LRRC3, DCAF12L2, CARD6, TULP2, DAPL1, GPR62, INPP1, IL12B, ZNF471, TMEM130, RORC, DOC2B, CLPX, ITGA10, NLRC4, WFDC5, CALHM2, KLK11, ANKS4B, SSR3, TBXA2R, ENTPD3, BAHCC1, GRIN3B,
MCCD1, BCO1, FBXO40, EPGN, LCT, BEAN1, SERPINI2, SAMD7, POF1B, KCNS1, BTNL8, CFAP47, DLL3, CPSF4L, ZNF843, TEKT1, CROCC2, NWD1, ASCL5, ZNF648, TMEM88, MYOZ1, GPR179, BTG4, RIN1,
IL33, IL37, GPRC5A, MMP12, LOXL4, GLB1L, SPAG6, CENPV, RAMP1, TLDC2, PODN, TWIST1, WFDC11, GSDMA, CCDC175, APOA1, BHLHA15, SRD5A2, PGM5, KCP, DIAPH2, NPAS4, ZNF534, LAMB3, ERVV-2,
FAIM2, POTEI, DDX4, COX5A, POU3F2, SLC8A3, ZBED6, SLX1A, TGM7, ZNF835, TMPRSS12, UQCRQ, LY6G5C, IL18RAP, FOXP3, BIN2, REEP6, CNGB1, LGALS14, JMJD1C, TXNDC5, ECD, PGM1, RAI14, SPATA1,
FUBP1, DNAJC9, CCDC39, TMEM35B, TYRO3, MT1G, COMMD3, SOCS2, PIK3R1, RBCK1, GLUL, STARD5, MRPL52, MINDY3, TERB1, TTLL11, CMC1, TIMM23, NRL, MTRF1, MT1F, ABCF3, RGS7BP, DSC3, LIFR,
TMEM108, ZNF664-RFLNA, PHC1, DCK, ILKAP, DUS3L, NFIA, IARS1, EPAS1, YAE1, ADAM19, POMGNT2, LAMTOR2, GABRG3, ALKBH1, AGRN, SLC4A1AP, CEP85, NCAPG, IGSF9, GALT, NCOA4, MPHOSPH6, ADSS2, SACM1L,
H1-2, NOS1AP

Decreased expression (154):
GAL3ST1, EEF1AKMT3, PLCD3, TGFA, OR2A42, C12orf76, CCT6B, HAPLN4, WDR59, ROBO2, ALDH16A1, LRRTM1, OPRD1, SGPP2, RAB18, SLCO1B1, TTLL5, EIF3H, UBTD1, MEIOB, TBL3, ZNF488, TXNDC16, CDK5R1, WIZ,
ITGB3BP, ADD2, NUDT17, CRIP2, SIK1, PROKR1, SLC5A8, MYH3, ZC3HAV1, SPATS2, MISP3, SEPTIN4, PACC1, SPACA9, MARCHF10, CALHM6, TEKTIP1, GARIN2, AHNAK2, SHC4, PP2D1, ZRSR2, LHCGR, KLHL34, C5orf58,
CSDE1, HMCN1, GVQW3, HCN3, PRKCZ, MYH15, TMEM178A, C17orf113, ZNF57, LRP2, PTPN23, MAPK4, FAM209A, DNAJC28, TMEM204, BSCL2, GBA2, C6orf163, EBF1, OR56A1, TUBA8, VILL, BCL6B, FBN3, ACSBG2,
PARP15, CHIC1, PYY, COL5A3, TTC24, PAFAH1B3, KLHDC8A, APOBEC3B, PCNT, TTK, EML1, ZSCAN10, ITPKB, EVL, MCUR1, CLCC1, RBM34, ACADS, MXRA8, C5orf63, SLC25A53, ACTR8, CCDC181, ARHGAP6, SMG9,
ZNF490, SEPTIN8, ZFP64, SLC35A1, ECT2L, PXMP2, TSLIG3C, PANK4, PARP9, TMEM255B, STAT4, TARDBP, EXOSC6, PRRT2, ZSCAN9, ELP6, GHRL, FAT2, PIK3AP1, NF2, NALF1, ZBED3, RCN2, SMG6, MECR,
PPARGC1A, ZNF678, LRIG2, TBC1D2, DGKI, ATF7IP, ZNF629, PLXNA1, IGSF3, C4orf36, SDCCAG8, ZNF160, RNF114, SLC29A2, FAM163B, ANGPTL1, CDC14B, RPN2, ZNHIT1, NAA25, HYAL3, CPZ, FOXJ1, AMY2B, RDH13,
RAB2B, MAPK14, NAAA, SERPING1
